# ZNF701

Organism: Homo sapiens
Source: Harmonizome dataset CM4AI KOLF21J CRISPRi Gene Perturbation Atlas
Set type: gene perturbation
Association: gene-gene perturbation associations by differential expression of gene A following perturbation of gene B
Measurement: gene expression by RNA-seq

zinc finger protein 701.  (NCBI Entrez Gene Database, 55762)

Increased expression (182):
PCDHB13, ITGB3, HTD2, DYDC1, SOX18, TDRD10, OR2A25, NUTM2A, IL16, FNDC8, MS4A13, CCDC121, CLIP4, KCNK9, TRAF3IP3, USP50, ARMH2, H4C15, LAMB4, MMRN1, SOWAHB, C22orf31, TCP11, EVPL, GMCL2,
C1orf105, TBX15, TNFSF10, LONRF3, SETSIP, OR52H1, HBA2, LIFR, BCAS1, ARRDC5, HHEX, SLC39A12, ADAMTSL5, CDX2, RPE65, IKBKB, SIRPB2, IL5RA, HES7, SLC28A2, TMEM151A, TM4SF4, ZNF467, OLIG1, HNRNPA1L2,
TRIM15, CELF6, CD19, ADGRE3, GGT5, NECTIN4, LOC124901449, SEPTIN8, CCN5, MAB21L4, TEX13C, CFAP107, CPHXL, TUBB8B, GSG1L2, IRF2-DT, WASH8P, TBC1D3I, ERLN, FAM90A24, SAXO3, DEFB108B, MT3, AMBN, SCN10A,
NHLRC4, PGC, TAS1R1, DLK2, LTB, LTF, IMPG1, ZNF441, SRPK3, PDC, SPRR2A, ZG16, MYH3, ROPN1L, LOC124906892, CFI, SLC6A17, CALHM1, KAZALD1, EMX2, BPI, TPSG1, HHLA2, KLHL6, FATE1,
TNR, CST1, CNTF, HAMP, KCNK3, A3GALT2, MORC1, SPINK9, KCNF1, OPA3, OR52N5, GCNT3, OPALIN, RASA4, NKX6-3, DCT, CTSF, RBM24, FGR, SIRPG, SST, OBSL1, HRCT1, ITGAD, CPA3,
TIGIT, MAEL, FGF7, APOL1, SLC51B, FGF6, SLCO1C1, SYTL4, IRX5, ST18, TMPRSS12, OR2B11, TGM7, HTR4, TAS2R50, PHOSPHO1, CD33, SPRN, RTN4RL1, CD3D, CARD9, OR4M2, HSP90B1, ANKRD24, NKAIN3,
TPGS1, PGS1, C19orf81, LAGE3, ANO1, FBXO5, ST6GALNAC5, E2F6, C1RL, PSMB8, HPD, ANKRD11, VCX, AKR7L, BTLA, SMG1, TONSL, CLSTN1, RAPGEFL1, APBB1IP, SARNP, FAM227B, CACNA1D, EBPL, AMD1,
RCOR2, NPLOC4, NAE1, SMIM10, LOXL1, TMEM132A, HSD17B8

Decreased expression (95):
H4C6, ALOXE3, MUC19, PARP10, RRH, SCRG1, NLRC4, OR52N2, QSOX1, TSTD1, AMBP, ACTL8, IL4I1, TBC1D2B, GGCT, TLDC2, DUSP10, ETV2, HES2, SPHK1, MMP20, IL17D, OXT, EIF3A, HYPK,
C6orf58, TRPM8, TMEM102, ZSWIM2, OR4D1, PAH, FNDC11, NMBR, NSRP1, SMIM31, IL27, CNR2, CATSPERT, WNT4, MAMDC4, LECT2, CD48, IFNGR2, CCDC184, PDZRN4, UBXN7, GPNMB, SNED1, GPM6A, FAM216B,
MYOCOS, PURA, SLC4A3, CCKBR, CHCHD1, INIP, TPX2, HMGN2, GAPDHS, ABLIM3, TRPM2, DAB1, DEGS2, DR1, SRGAP2, PAK3, DMAC2, MAU2, PRKG1, TPD52L2, ZFP62, TSPAN14, WNT5A, TMEM158, MAP7,
NAP1L3, MOXD1, DENND4A, MICOS10, HHAT, RNF43, NPR1, NUF2, RPS27, METTL16, GOPC, FNDC7, NHEJ1, CYB561D1, C1orf226, TTC32, SPATA6, FBXL5, RTF2, RPL41
